Set: CPC006 HCC515 24H-r406-10.0
Species: Homo sapiens
Database: Enrichr library LINCS L1000 Chem Pert
Set type: genes differentially expressed after treatment with a drug or compound
Resource: https://clue.io/

Up-regulated or higher (47):
PNP CLASP2 GNG5 ODR4 AMZ2 MISP BEND5 CEP97 AMDHD2 EI24 CD6 P4HA2 RAD50 C2orf68 ERG28 AKR7A2 KANSL1L DST TNFRSF21 CGREF1 LOC440434 EP300 CLN3 CEBPD OR10J1
BNC2 POLD4 STK39 CBLL1 IMPDH1 ST6GALNAC2 ELK4 CUL5 DSP ELP4 FRS2 HDGFL3 ETF1 CNTN2 ANKRD12 CGA BCL7C WIPF2 CD81 H2BC4 DRD1 TAF1A

Down-regulated or lower (58):
ABCC6, AKR1B1, AKT1, AMACR, ANO10, ATP6V1D, AURKA, BCLAF1, BHLHE40, CACNG4, CCR9, CD36, CDC42EP2, CDKN2D, CEP72, CHD8, CHRNA4, CIZ1, CNOT4, CROCC, CTBP2, DDX28, EED, EIF2B3, EIF6,
EMC7, FAM149A, FAM149B1, FTCD, FXYD7, GRM2, HCN2, HEMK1, HLA-DMA, HNRNPAB, HOMER2, HS6ST1, IGFBP1, JPT2, KCTD14, KNL1, LAMP5, LINC01565, MCM3, PHKB, PIN1P1, PIP4K2A, PRY, PXN, RBM15B,
RFC2, SH3BP5, SKIC2, SLC19A4P, SRCAP, TCERG1, TFAP2A, TRAM2
